Organism: Mus musculus (genes given as human orthologs)
Source: Harmonizome dataset RummaGEO Gene Perturbation Signatures
Set type: gene perturbation
Association: gene-gene perturbation associations by differential expression of genes across RNA-seq samples from NCBI GEO
Measurement: gene expression by RNA-seq

Increased expression (107):
- KRT17 (keratin 17)
- ALDH18A1 (aldehyde dehydrogenase 18 family member A1)
- VPS51 (VPS51 subunit of GARP complex)
- IL1RN (interleukin 1 receptor antagonist)
- LHFPL2 (LHFPL tetraspan subfamily member 2)
- LMNA (lamin A/C)
- EPS15L1 (epidermal growth factor receptor pathway substrate 15 like 1)
- MVP (major vault protein)
- ATAD2 (ATPase family AAA domain containing 2)
- CDKN1A (cyclin dependent kinase inhibitor 1A)
- CP (ceruloplasmin)
- TPX2 (TPX2 microtubule nucleation factor)
- STMN1 (stathmin 1)
- MEX3A (mex-3 RNA binding family member A)
- COL18A1 (collagen type XVIII alpha 1 chain)
- TGFB2 (transforming growth factor beta 2)
- AP2A1 (adaptor related protein complex 2 subunit alpha 1)
- CLU (clusterin)
- CHI3L1 (chitinase 3 like 1)
- SRGAP1 (SLIT-ROBO Rho GTPase activating protein 1)
- CENPE (centromere protein E)
- CHAF1A (chromatin assembly factor 1 subunit A)
- LCN2 (lipocalin 2)
- TOP2A (DNA topoisomerase II alpha)
- CDCA3 (cell division cycle associated 3)
- KNG1 (kininogen 1)
- GXYLT2 (glucoside xylosyltransferase 2)
- KIF20A (kinesin family member 20A)
- MED7 (mediator complex subunit 7)
- TBCE (tubulin folding cofactor E)
- KIF11 (kinesin family member 11)
- HMGA1 (high mobility group AT-hook 1)
- YPEL2 (yippee like 2)
- FOXM1 (forkhead box M1)
- ATP6V0A1 (ATPase H+ transporting V0 subunit a1)
- MCM10 (minichromosome maintenance 10 replication initiation factor)
- RFC5 (replication factor C subunit 5)
- ACOT9 (acyl-CoA thioesterase 9)
- RFX5 (regulatory factor X5)
- MCM5 (minichromosome maintenance complex component 5)
- TNRC18 (trinucleotide repeat containing 18)
- CENPM (centromere protein M)
- CDK5 (cyclin dependent kinase 5)
- GDF9 (growth differentiation factor 9)
- MCRS1 (microspherule protein 1)
- HELLS (helicase, lymphoid specific)
- PEBP4 (phosphatidylethanolamine binding protein 4)
- PIP5KL1 (phosphatidylinositol-4-phosphate 5-kinase like 1)
- LTBP3 (latent transforming growth factor beta binding protein 3)
- VCAM1 (vascular cell adhesion molecule 1)
- IFNGR2 (interferon gamma receptor 2)
- ESCO2 (establishment of sister chromatid cohesion N-acetyltransferase 2)
- JPT1 (Jupiter microtubule associated homolog 1)
- DBF4 (DBF4-CDC7 kinase regulatory subunit)
- ASPM (assembly factor for spindle microtubules)
- HMMR (hyaluronan mediated motility receptor)
- CARS1 (cysteinyl-tRNA synthetase 1)
- MEFV (MEFV innate immunity regulator, pyrin)
- SH3GL1 (SH3 domain containing GRB2 like 1, endophilin A2)
- CEP128 (centrosomal protein 128)
- MAD2L1 (mitotic arrest deficient 2 like 1)
- MED15 (mediator complex subunit 15)
- LMNB1 (lamin B1)
- PCGF6 (polycomb group ring finger 6)
- DTX4 (deltex E3 ubiquitin ligase 4)
- FEN1 (flap structure-specific endonuclease 1)
- TUBA1A (tubulin alpha 1a)
- BZW2 (basic leucine zipper and W2 domains 2)
- BCLAF1 (BCL2 associated transcription factor 1)
- NCAPD2 (non-SMC condensin I complex subunit D2)
- CCNA2 (cyclin A2)
- MKI67 (marker of proliferation Ki-67)
- B4GALNT1 (beta-1,4-N-acetyl-galactosaminyltransferase 1)
- ANKRD45 (ankyrin repeat domain 45)
- KNSTRN (kinetochore localized astrin (SPAG5) binding protein)
- CDT1 (chromatin licensing and DNA replication factor 1)
- CLSPN (claspin)
- KIF20B (kinesin family member 20B)
- RRM2 (ribonucleotide reductase regulatory subunit M2)
- SLC35B1 (solute carrier family 35 member B1)
- TP53 (tumor protein p53)
- ESPL1 (extra spindle pole bodies like 1, separase)
- MPL (MPL proto-oncogene, thrombopoietin receptor)
- SOX9 (SRY-box transcription factor 9)
- FBLN7 (fibulin 7)
- KDM4A (lysine demethylase 4A)
- KIF2C (kinesin family member 2C)
- PFKP (phosphofructokinase, platelet)
- C18orf54 (chromosome 18 open reading frame 54)
- SAMD4B (sterile alpha motif domain containing 4B)
- PAK1IP1 (PAK1 interacting protein 1)
- HPGDS (hematopoietic prostaglandin D synthase)
- CCDC120 (coiled-coil domain containing 120)
- CXCL16 (C-X-C motif chemokine ligand 16)
- DAZAP1 (DAZ associated protein 1)
- CHRNB1 (cholinergic receptor nicotinic beta 1 subunit)
- CCNB1 (cyclin B1)
- AURKA (aurora kinase A)
- UHRF1 (ubiquitin like with PHD and ring finger domains 1)
- TCF19 (transcription factor 19)
- UBE2I (ubiquitin conjugating enzyme E2 I)
- PCLAF (PCNA clamp associated factor)
- ZNF385A (zinc finger protein 385A)
- SLC18A1 (solute carrier family 18 member A1)
- CHAF1B (chromatin assembly factor 1 subunit B)
- DPYSL3 (dihydropyrimidinase like 3)
- DIAPH3 (diaphanous related formin 3)

Decreased expression (40):
- ACMSD (aminocarboxymuconate semialdehyde decarboxylase)
- ARHGAP18 (Rho GTPase activating protein 18)
- ATP2B4 (ATPase plasma membrane Ca2+ transporting 4)
- BCAT2 (branched chain amino acid transaminase 2)
- C11orf71 (chromosome 11 open reading frame 71)
- CCDC117 (coiled-coil domain containing 117)
- CDKL1 (cyclin dependent kinase like 1)
- CNDP1 (carnosine dipeptidase 1)
- DPYS (dihydropyrimidinase)
- ECHDC3 (enoyl-CoA hydratase domain containing 3)
- EVPL (envoplakin)
- GK5 (glycerol kinase 5)
- GREB1 (growth regulating estrogen receptor binding 1)
- HNF4G (hepatocyte nuclear factor 4 gamma)
- HPD (4-hydroxyphenylpyruvate dioxygenase)
- HSD17B8 (hydroxysteroid 17-beta dehydrogenase 8)
- ING5 (inhibitor of growth family member 5)
- IVD (isovaleryl-CoA dehydrogenase)
- LSAMP (limbic system associated membrane protein)
- MAP2K3 (mitogen-activated protein kinase kinase 3)
- MBOAT2 (membrane bound glycerophospholipid O-acyltransferase 2)
- MEP1B (meprin A subunit beta)
- MFRP (membrane frizzled-related protein)
- MTTP (microsomal triglyceride transfer protein)
- MYLK3 (myosin light chain kinase 3)
- NAP1L5 (nucleosome assembly protein 1 like 5)
- OR51A7 (olfactory receptor family 51 subfamily A member 7)
- PEX6 (peroxisomal biogenesis factor 6)
- PLCE1 (phospholipase C epsilon 1)
- PPM1L (protein phosphatase, Mg2+/Mn2+ dependent 1L)
- PPP1R1B (protein phosphatase 1 regulatory inhibitor subunit 1B)
- RDM1 (RAD52 motif containing 1)
- REPS2 (RALBP1 associated Eps domain containing 2)
- SLC26A9 (solute carrier family 26 member 9)
- SOD1 (superoxide dismutase 1)
- SPOP (speckle type BTB/POZ protein)
- SPRED2 (sprouty related EVH1 domain containing 2)
- TRAPPC6B (trafficking protein particle complex subunit 6B)
- TUBB1 (tubulin beta 1 class VI)
- UNC13C (unc-13 homolog C)

Gene set: GSE244072_4_v_0_tfeb_mouse
ksp cre tsc2+tfeb dko vehicle treated replicate kidney mixed control vs ksp cre tsc2 ko kidney replicate mixed none (RummaGEO, )
Study: GSE244072
Link: https://rummageo.com/term-search?q=GSE244072
